DCANP1
Homo sapiens, Harmonizome dataset LINCS L1000 CMAP CRISPR Knockout Consensus Signatures

dendritic cell associated nuclear protein 1 (NCBI Entrez Gene Database, 140947)

Link: https://ncbi.nlm.nih.gov/gene/140947
Set type: gene perturbation
Association: gene-gene associations by differential expression of gene A following perturbation of gene B
Measurement: gene expression by L1000 assay

Increased expression (250):
HS2ST1, COPS7A, BCHE, LSM5, TBL1X, TNFRSF10B, GANAB, PRAME, TGFBI, PROM1, OSBPL10, UBR4, COL4A5, CXCL10, XPO7, VCAM1, AKAP8, TNC, RNF167, TIMM22, PLOD2, ENO2, PHB2, AKR1B1, CPS1,
KANK2, BMI1, SIDT2, IFI44L, SPRED2, MLF2, GNAS, CXCL9, RBPMS, BTN3A3, AMIGO2, TAPBP, ANO1, CROCCP2, UCP2, TRIB2, CXCL11, ENTPD4, MACF1, MPPED2, DEGS1, NAV2, PPME1, GBP1, PTK2,
GSAP, NPY, IFI6, HCP5, PDE4D, PRF1, GREB1, LGR5, MAD1L1, ELOVL5, IFI44, ATP6V0E2, RFX5, SLC25A1, COG7, M6PR, NACC2, ELP1, KCNN2, CCL5, SPOCK1, GZMK, FUCA1, ZNF512B, MAN2A1,
HDAC4, SLC25A36, EFR3A, APLP2, STAT1, TGM2, WWC3, SYT17, NSMF, DNMBP, USP32P2, TPP1, DDAH1, LTBP2, PAEP, NKG7, MPDZ, C1RL, RPS6KC1, GOLGA8A, TRIM37, MLPH, CMTR1, BTN3A2, TUG1,
CCL8, FCER1G, MFHAS1, LPP, GZMA, GTF3C1, C1QB, ALDH7A1, MAGEA3, CX3CR1, MLEC, FKBP9, CEMIP2, WT1, CPD, NEAT1, TXLNA, RAPGEF2, CHST2, GNA11, NUPR1, SOCS1, HLA-B, SRPRA, ADGRA3,
KLHDC2, SDC3, ADAR, ATXN1, PLAAT4, QPCT, ALG13, ITK, ADARB1, YTHDC2, AGRN, ARID4B, RDH11, COL7A1, SH3BP4, TMX1, SPATA20, MAP3K4, DST, PRKAR1A, COL4A6, SLC47A1, PRP4K, LRIG1, CCN3,
IDO1, HERC2, CREBBP, SMTN, NNT, RERE, PRKCA, RUNX3, EPPK1, SRRM2, RAB6A, CCL4, B4GALT5, MS4A6A, RBL2, ANP32E, PNISR, RAD23B, MINPP1, TMEM158, TAP1, CD2, BBS1, NOTCH2, NCALD,
VEGFA, PLCB3, BSCL2, OTUD3, DIO2, NAV3, PBXIP1, GRAMD2B, ZNF266, MXRA7, LRBA, SH3BGRL, PLOD1, REST, DPY19L1, SIGLEC1, GPATCH8, DVL3, DENND2B, ATP10D, CSGALNACT1, IL2RB, CHSY1, NOTCH2NLA, PRC1,
KAT2B, DEPTOR, NME3, MITF, TNS3, MGAT2, NHS, ZCCHC14, LIMS1, SETD2, NUMA1, CD4, SOAT1, DROSHA, EVC, PLAT, CD7, ALDH1A1, SPRY4, HLTF, PDPK1, SGPL1, ATP6V1D, PLEKHA5, MCTP2,
ZMPSTE24, VPS13B, CTSB, MGRN1, ACACA, SLC25A11, MAVS, CX3CL1, MYO10, DNAJC13, PHACTR2, IRS1, PDGFC, SRSF11, LOXL2, ALDH1A2, LGR4, WDR44, CD55, HLA-F, TGFB1I1, FOLH1B, TNKS, PSME4, HCFC1R1

Decreased expression (250):
KRT19 ADIRF FABP5 SSBP2 S100A7 CXCL12 SPINK1 CLIC5 LCP1 JCHAIN S100P CYB5A EMP1 FIS1 CSTA RRS1 GUSBP3 OPHN1 ADD3 FST SLPI SPRR3 S100A9 F2RL1 GPRC5A
ATP1A2 FXYD3 CRABP1 ID1 MZB1 H1-2 KRT13 CEACAM6 BEX4 ID4 GATM HILPDA FABP4 ADH1B CYP4B1 TM4SF1 BHLHE41 ATF3 IGFBP6 TALDO1 CRK NEBL DCN SCD5 ANXA1
TNNT1 PELI1 CLTB PADI2 HERPUD1 HPGD CRYAB CEACAM5 ELN SLN POLR2I PI3 HK2 MAL CA4 FEZ1 GPM6B CFD SERPINB5 KRT20 KRT23 DSG3 AOC1 POLR2D OLFML3
CEACAM1 NFATC3 LTF HSBP1 BEX1 H2AC6 AKR1B10 AREG CRCT1 SPINT1 G0S2 CEACAM7 TUBB2B MALL LMCD1 F3 GPA33 ZNF665 DNAJB9 TTN TP53I3 ZNF423 SLC26A3 TSPAN8 DPYSL2
PRSS3 ACTA1 FDX1 CLCA4 CLC PPARG LPAR1 ECM1 TEK EIF5 FRZB MMD SPRR1A ID3 KRT5 LSP1 TNNC1 CALB1 COPS5 TMBIM1 CHI3L1 SELENOP AP1S1 COL14A1 TAGLN2
CLDN7 CHAC1 CHRDL1 FGFBP1 TIMM17B CD52 SRPX2 EIF5A SFRP4 KRT6A TSPAN1 THBS4 TCTN2 AZGP1 DOK5 POU2AF1 BMP7 SYBU FAM107A UCHL1 PBX3 KRT6B CEMIP ATP8B1 PLIN3
ZNF721 MT1E CHMP1B ABCA8 TMT1A SLC5A6 NLRP2 HSPB1 EEF1A2 TFRC RNASE1 IPO13 ASS1 CLU MME TRIM29 COX7A1 GINS4 RAB25 ATP6V1H EPS8L1 EREG PPA1 RELN CHGB
PRKAR2B TCEAL9 SDC1 YWHAE COL1A2 AKR1C2 ESRP1 CSRP2 CYB5R2 OSTF1 NDUFS7 ANXA2P2 CA2 KRCC1 NR1D2 NMRK1 DAXX PSMC3 BLNK MXRA8 SGCE ADM NRN1 GJB3 THBS2
MYL11 CLEC3B NPY1R TXNL1 AEBP1 SCGB1D2 SPRR1B SCEL SIVA1 RRAGD TWIST1 TMEM50B CLIC3 GABARAPL2 ETFB ADK STC2 RTN2 DSP ECM2 FAR2 RHOH NTRK2 EPB41L4B LY6D
RCBTB2 CALML3 TMEM176B AUTS2 ELOC GSPT2 SMAGP RHCG CCN5 MYBL2 PGBD5 PRELP KLF6 SOD3 TCP1 RARRES2 EHHADH COPS6 ARHGAP15 CDKN2C GPX2 ITM2C MYL2 PLPBP LAD1
